# PRX-08066

Organism: Homo sapiens
Source: Enrichr library Proteomics Drug Atlas 2023
Set type: proteins whose abundance changes after treatment with a compound
Resource: https://www.nature.com/articles/s41587-022-01539-0

Up-regulated or higher (144):
AAMDC, ABCC2, ABHD2, ACTN4, ADCK1, ADCY9, AKAP6, ALAS1, ALPK1, ATP8B3, AZGP1, BBS4, CASP10, CEBPB, CHAC1, CHTF8, CLASP2, CNTNAP3, COQ8A, CSRNP1, CTBS, CTH, CYP24A1, DEGS1, DHRS1,
DIAPH2, DLST, DMD, DNAH14, DNAH2, DOCK11, DUSP4, DUSP6, ETV6, FABP6, FAM234A, FBRSL1, FBXL20, FBXO44, FGF19, FHIT, FHL1, FUT1, FZD1, GDF15, GGACT, GLRX2, GORAB, GPANK1, GPT2,
GRAMD4, GSTA1, HAL, HDAC4, HHEX, HOXB9, IFNGR1, IGF1R, IGSF8, ISCU, KAT6A, KCNN4, KIF27, LPIN2, LTBP3, MAN2C1, MBTD1, MCTP2, MEGF8, METTL6, MFSD6, MMADHC, MRAS, MSRB2, NAB1,
NAV2, NDUFS6, NEIL1, NHSL1, NIBAN1, NME4, NOS1AP, NR1D2, NR4A2, NRP1, NTSR1, ONECUT2, OSBPL7, PCK2, PCMTD1, PCYOX1L, PDCD4, PECR, PHGDH, PHYKPL, PIAS3, PLD3, PLIN2, PLPP6, POF1B,
PSPH, PTPRU, QTRT1, RBCK1, RNASE4, SDHAF4, SERINC5, SLC1A3, SLC1A4, SLC25A28, SLC25A39, SLC6A8, SLFN5, SMARCC2, SNTB1, SPTBN4, SREBF1, SRF, TCEANC2, TFAP2A, TFAP4, TFDP2, TGIF1, THSD4, TIMM10B,
TM2D3, TMEM231, TMOD2, TNFRSF6B, TOX2, TP53, TRIB3, TRPM4, TSPAN3, TTLL5, TUT1, ULBP1, UPP1, ZFP64, ZMAT3, ZMYND11, ZNF444, ZNF564, ZNF805

Down-regulated or lower (148):
ACAD10, ACVR2A, AEN, ALKBH1, ANLN, ANTKMT, ARHGAP31, ATG4D, ATP6V1F, AURKA, AXIN2, BBS9, BTBD10, CCDC102A, CCDC138, CCDC85B, CCNB1, CCNB2, CCND3, CCNDBP1, CDC20, CDC6, CDKN3, CIAO3, CISD1,
CKS2, CLIC6, CLU, COQ10B, COX10, CPPED1, CRABP2, CREB3L2, CTNNAL1, CXXC5, CYB561, DDX11, DNAJB5, DST, EGR1, ENC1, ETFDH, FAM110A, FAR1, FAR2, FASTKD3, FASTKD5, FBXW5, FDFT1, FRRS1,
FTL, GABPB1, GAS2L3, GAS6, GCAT, GSTM4, GTSE1, HFM1, HLA-E, HMGCR, HMGCS1, HSBP1, JUN, KCTD5, KIF20A, KPNA2, LAPTM4A, MAGEA12, MARCHF7, MAST1, METTL17, MIEF2, MPC2, MRM2, MRPS14,
MRPS33, MSMO1, MT1X, MT2A, MTERF2, NAGS, NDUFA3, NDUFA6, NDUFAB1, NDUFAF4, NDUFS7, NDUFS8, NES, NFU1, NR1D1, NSUN3, NSUN4, NTHL1, NUDT8, ODC1, PCLAF, PEG10, PJA2, PLEKHM1, PLK1,
PPP1R13B, PPTC7, PRKCH, PRR11, PSRC1, PUSL1, RBPJL, RNF115, RNF145, RRM2, RSAD1, SCLT1, SDHAF3, SDHB, SDHC, SEC14L1, SEMA7A, SGK3, SGMS2, SHB, SLC19A2, SLC35A4, SLC71A2, SMTN, SP110,
SPATA2L, STARD4, STK17A, TAF10, TENT5A, TESK1, TGFB1, TMEM248, TMLHE, TOP2A, TTYH2, UBE2C, UBE2S, UHRF1, UNC13D, VDR, WSB1, WSB2, YAP1, ZC3H6, ZFP37, ZNF624, ZRANB1
